Set: Naproxen-134 mg/kg in Corn Oil-Rat-Liver-1d
Species: Rattus norvegicus
Database: Enrichr library DrugMatrix
Set type: genes differentially expressed in rat or human cells and tissues after a compound
Resource: https://ntp.niehs.nih.gov/drugmatrix/

Up-regulated or higher (283):
Plbd1, C1qb, Proc, Gcgr, Hspa8, Tmem248, Icam1, Psmb4, Gne, Naxd, Slc38a3, Cib1, Tnfrsf9, Sec11a, Asic4, Cfi, Gdf15, Gstp1, Pfkfb1, C2, Serpina3c, Gadd45gip1, Rdh11, Rcl1, Rps6,
Asgr1, Rps3a, Eif2s2, Cdo1, Tmem176a, Akr1a1, Gabarap, Ubl3, Tmed7, Idi1, Sod2, Dhrs1, Abhd2, Fkbp1a, Thtpa, Cstb, Lrg1, Plpp2, Pum3, Timm8a1, Prdx4, Sult2a1, Eci3, Tmed9, Slc22a7,
Masp2, Smpd1, Acp2, Orm1, Uqcrh, Prodh1, Rps17, Pgam1, Selenow, Plac8, Ssr3, Srm, Lcn2, Fetub, Decr1, Ccdc167, Itih4, Sec22b, Cdh1, Ndufa3, Gmppa, Tmem50a, Pemt, Osgin1, Gspt1,
Ctsl, Psph, Lbp, Pcolce, Smim14, Vtn, Glyatl2, A2m, Ndufb11, Tram1, Eif3h, Glul, Sub1, Orai1, Rab11a, Stard10, C9, Klkb1, Arg1, Tgoln2, Ppp1ca, Prkd3, Sec11c, Rpl32, Eef2,
Use1, Rnf10, Fcna, Farsb, Rnd2, RGD1561181, Mrpl32, Cope, Nherf1, Rab38, Psmb7, Pdia5, Pxmp2, Txnip, Avpr1a, Dnajc3, Cd302, Tm9sf1, Ndufb7, Rps19, Atp6v0b, Rbis, Serpina3n, Kdelr2, Fgb,
F10, Cp, Acadvl, S100a9, Polr2i, Sparc, Cops9, Prxl2b, Rps15, Urah, Zeb1, Atp5mf, Yrdc, Mbl1, C4bpb, Amigo3, Hsd17b6, Cxcl1, Rps20, Psmc2, Rps8, Itih3, Kdelr1, Cyp2c22, Sult1e1,
Havcr1, Rab29, Gchfr, Tmem38b, Serpina10, Stap2, Arf4, Nrbp2, C13h1orf115, Ninj1, Hsbp1, Rpl6, Nek6, Anapc11, Hp, Rpl13a, C3, Cfl1, Serping1, Copz1, Insyn1, G0s2, Ltap1, Churc1, Jagn1,
Fkbp11, Atp6v1f, Isyna1, Gda, G3bp2, Yars1, Ndufs2, Mat1a, Rab5if, Sars1, Fmo5, Cpt1a, Apoa1, Pdia3, As3mt, Gadd45a, Rarres2, Kti12, Eif3g, Tnfrsf1a, Uqcc2, Dpys, Lamtor2, Tpt1, Itpa,
Plekhf1, Timm10b, Manf, Erp29, Carhsp1, Rps5, Fcgrt, F5, Ndufa5, Nme2, Nupr1, Cars1, Yipf5, C1qc, Cyp1a2, Gc, Sar1b, Gnpnat1, Tpd52l2, C4bpa, Plekhb1, Fabp7, Serp1, Swi5, Psme1,
Tyrobp, Cyp2a2, Tmed10, Clu, Cpne8, HSD3B, C1qa, Nqo1, C1s, Tars1, Pitpnb, Stat3, Emc3, SULT1C1, Lrp1, Rpl35a, Os9, Sdc2, Etfb, Eif4ebp1, Prelid1, Rpl39, Psmb3, Cct2, Pkp2,
Ube2r2, Sdf2l1, Scp2, Npc2, Gck, Tmem256, Dcn, Grpel1, Creld2, Rps10, Canx, Selenof, Rpl23, Aif1, Eif2s1, Jak3, Sertad1, Serpina11, Eef1b2, Akr1d1, Timm10, Prkar2a, Sult1a1, C5l1, Cyp51,
Lrrc42, Cd8b, Cdk9, Gsap, Rab4b, Yipf1, Cox14, Psma2

Down-regulated or lower (317):
Aadac, Abat, Abcb11, Abcc2, Abcc6, Abi1, Abtb2, Acaa2, Acadm, Acly, Acox2, Acsl1, Acss2, Acy1, Adh1c, Adh4, Adhfe1, Adipor2, Adora3, Ahcy, Ak3, Akr1c14, Akr7a3, Alb, Aldh3a2,
Aldh6a1, Amacr, Anapc5, Anpep, Aox1, Apcs, Apoa2, Apoa5, Apoc1, Apoe, Apoo, Arap1, Arhgef19, Asic3, Tat, Atosa, Atp5f1a, Atp5mc1, Atp5mc2, Atp5mc3, Atp5pb, Atp5po, Azgp1, Baat, Bkgd,
Bri3, Bzw1, C1qbp, Ca3, Ca5a, Cavin3, Ccdc80, Cd14, Cd74, Cdip1, Cdk1, Cdkn1a, Cebpa, Cela1, Cept1, Ces1c, Ces1e, CES5, Cib2, Cisd1, Cldn3, Cmbl, Cmc1, Comt, Cops4,
Cpb2, Crem, Crot, Crym, Csad, Cth, Ctsc, Ctsh, Cxcl12, Cxcl9, Cxxc5, Cyb5a, Cyp2c11, Cyp2c6, Cyp2e1, Cyp2f4, Cyp3a18, Cyp3a23-3a1, Cyp4f6, Dab2ip, Dctpp1, Dcxr, Ddc, Depp1, Dhtkd1,
Dio1, Dmgdh, Dpp4, Dpyd, Dram2, Dstn, Dusp2, Echs1, Eif5, Enpp2, Enpp3, Ephx1, Ethe1, Fabp1, Fads1, Fads2, Fah, Fahd2a, Fam120a, Fasn, Fbxo9, Fbxw5, Fmo1, Fmo3, Ftcd,
Fth1, Furin, G6pc1, Galnt11, Gamt, Gbe1, Gckr, Gclc, Gclm, Gjb1, Gjd2, Gls2, Gpha2, Grhpr, Gsta2, Gstm1, Gsta3, Gstt3, Gucy1b2, Gusb, Hacl1, Hal, Hao2, Hectd1, Hmga2, Hmgcr,
Hmgcs1, Hmgn1, Hnrnpm, Hoga1, Hrg, Hsd17b10, Hsd17b2, Hsd3b7, Hspa5, Hspb3, Hspb8, Hspe1, Ibsp, Inpp5b, Insig2, Isca2, Katnbl1, Kcna2, Khk, Kif2c, Pnp, Kynu, Lage3, Ldha, Ldhal1,
Lhpp, Lias, Lipc, LOC100125365, LOC120101643, LOC302085, Lrp6, Macrod1, Mag, Maob, Map2k5, Mbd3, Mcee, Me1, Mgst1, Mif, Mpc1, Mrfap1, Mrpl15, Mrps5, Msmo1, Mtarc2, Mvd, Ndufb10, Nedd8,
Nfe2l2, Nit1, Nlgn2, Npm1, Nptxr, Nr1h3, Nrep, Nsdhl, Nt5e, Nubp1, Otc, P4hb, Pabir1, Pacc1, Pah, Papss2, Pbld1, Pck1, Pebp1, Pecr, Peli1, Perp, Pgap6, Pgk1, Pgrmc1,
Phb2, Phlda3, Pigr, Pklr, Plg, Plk2, Pmvk, Pon1, Pon2, Ppa1, Ppp1r3c, Prdx1, Prodh2, Prph, Psmd2, Psmd5, Psmg1, Ptgr1, Pts, Rbbp7, Rbm8a, Rcbtb2, Retsat, RGD1565157, RGD1565889,
Rida, Rita1, Rmnd5a, Rnase4, Rnls, Rpl10, Rps11, Rrp7a, Sccpdh, Sdhb, Sdhd, Sds, Secisbp2l, Selenbp1, Selenop, Serf2, Serpina3m, Serpind1, Sert1, Shmt2, Sigmar1, Slc10a1, Slc25a25, Slc25a3, Slc25a30,
Slc27a2, Slc2a2, Slc37a4, Slc39a4, Slc7a9, Slco1a1, Smad5, Sod1, Spc24, Spcs3, Spp2, Srsf5, Stac3, Stbd1, Stmn1, Suclg1, Taldo1, Tbca, Tbce, Tcea3, Tcp1, Tent2, Tln2, Tmbim6, Tmem14c,
Tsc22d1, Tsku, Tst, Txn1, Txndc15, Ugdh, Ugp2, UGT1A6, Ugt2b15, Uqcrc2, Vps51, Wfdc2, Xpo7, Zfp260, Zfp354a, Zfp36l1
